# AC-28-RT00_0.01uM

Organism: Homo sapiens
Source: Harmonizome dataset NIBR DRUG-seq U2OS MoA Box Gene Expression Profiles
Set type: drug perturbation
Association: gene-drug perturbation associations by differential expression of gene following drug perturbation
Measurement: gene expression by RNA-seq

Dose=0.01uM, N-[(3S)-3-amino-4-fluorobutyl]-N-[(1R)-1-[1-benzyl-4-(2,5-difluorophenyl)imidazol-2-yl]-2,2-dimethylpropyl]-2-hydroxyacetamide, Kinesin-Like Spindle Protein (KSP, Eg5) Inhibitors;Antimitotic Drugs targeting KIF11 (Novartis, 42641862)

Increased expression (356):
CDC20, TIMP1, HRNR, MT2A, KRT18, TGM2, PFN1, TAGLN, FOSB, UPP1, SMAGP, PDLIM4, SDC4, VGF, CD300LB, ARPC4-TTLL3, KRTAP2-3, RANGAP1, EIF6, PHLDA2, PLAUR, ADRM1, MAP2K3, LSM7, CTTN,
ZYX, NOP16, EPHA2, KCNN4, SLC3A2, TMEM147, SSR3, LINC02762, RPS11, CSRP1, TOMM40, PLEC, MRPS34, HSP90AB1, EXTL3, RPL28, ETV4, RPS19BP1, PHC2, PPM1F, IMP4, MYDGF, PXDN, EFHD2, HMGA1,
NECTIN2, KISS1, SPHK1, TIMM13, JMJD6, LGALS3BP, RSL1D1, RHOF, SNRPB, IPO4, RPS28, ITGA3, ATG101, RNF145, QSOX1, KIFC3, MAPKAPK3, SLC52A2, RHOC, GNG5, ARFGAP1, SMTN, MRPS2, YDJC, KRT17,
SNU13, EXOSC4, MTLN, PIMREG, MT1E, ZNF593, MRPL12, RRP1B, NOL6, IL18, TRIB3, PHB2, RANBP1, CCNB1, MAPKAPK2, FOSL1, EHBP1L1, PYCR1, MAPK12, BYSL, CLTB, ATP6V0B, NEDD4L, ATG4B, RPP21,
CAPN15, SYTL3, RRP12, PES1, RHOG, RPS15, PPAN-P2RY11, CLMB, ENAM, DVL1, CSNK1D, HSD17B10, SPNS1, NELFB, DUSP2, GDF15, CIB1, PUF60, DHX37, AAK1, PPP1R14B, BCL2L12, RPL37A, OAZ1, PRELID1,
SZRD1, ANO9, BCL2L1, GPATCH4, SEC61A1, FOXD1, SEMA7A, ARFRP1, CCL3, RRP9, CNN2, CST3, TMEM171, PPY, SH3BGRL3, CCNI, PPIF, GRWD1, PIH1D1, NOC2L, HGS, PRR11, PSMD8, SAFB2, PIEZO1,
ACTG1, AUP1, NAA10, BUD23, PFDN2, PGAM5, PLOD3, CD59, LMNA, DCTPP1, POTEJ, MAP7D1, IRAK1, TANK, EHD1, GPSM1, UBB, FXYD5, ITGB5, CLUH, C11orf86, CLIC1, DNMBP, IMPDH1, SLC7A5,
KRT34, TROAP, NOSIP, CORO1C, RBM38, POLR3H, MIIP, MRPL4, PSMD3, PIM3, RPL18A, COMMD5, LAMTOR1, SSBP4, PPP1R18, ARC, SCO2, TSPAN4, MAP1S, TBCB, PI4KB, ATP5F1D, FUS, TRAF1, AP2S1,
CD44, DMKN, BOP1, ACD, CCDC137, PEF1, ARHGAP22, KLF16, SCYL1, CORO7-PAM16, NUP93, SCARF1, LRWD1, SNRPD2, DUSP7, DAPK3, CIAO2B, FASTKD4, TRPM2, TIMM50, TPRA1, C8orf33, SLC39A13, CHMP1A, FHOD1,
GADD45GIP1, EIF5AL1, MAP3K12, HPCAL1, GALE, WDR74, PLPP2, FAAP20, POLRMT, NFKBIE, NSUN5, PLAU, PLK1, RPS2, NUDC, RRP7A, TM4SF1, TACC3, HMOX2, HLA-E, TIMCC, PUS1, ELOF1, TMBIM6, EBNA1BP2,
DDX56, TACC1, ATOX1, BIRC5, MYEOV, PRPF31, EIF3G, EIF3C, CENPB, BRD4, PLEKHB2, MFSD2B, PEA15, PPIB, IL11, TGFB1I1, SERTAD1, LRRC59, MLF2, ITGA5, RNASEK, EMP3, MED15, HSPA8, NIBAN2,
ZFYVE16, POLR1D, SNRNP70, TMEM205, TATDN2, RUVBL2, PDRG1, IER3, UQCC3, GAPDH, DHX30, FLNC, FARSA, PELP1, PDCD11, KIF2C, PNO1, SRMS, TRIB1, CDC42EP1, WDR1, BAK1, GRINA, TEX10, GRK6,
AHSA1, NCLN, UBTD1, LSR, BCAP31, PSMD2, DCXR, NLE1, BATF3, MLXIP, DNM2, FGF1, TADA3, SLC20A1, LAMB3, SLC1A5, ITPA, RNASEH1, PA2G4, SLC5A6, PPP1R16A, MAFF, SPOCD1, RBM14-RBM4, PTRH1,
TWNK, AIMP2, PRMT1, RIPOR1, CDC42EP2, FSCN1, GAS2L1, SH2D5, TOR4A, PCDH1, PLEKHM2, TRAP1, EEF1AKMT4, ASB6, TEX261, TSC22D4, RELB, SLC35A4, ST3GAL1, HYAL2, HDGF, MRTO4, RNF126, POLR2F, BCAR1,
COX8A, LIMK2, ZNF787, IDH3G, EZR, SSNA1

Decreased expression (673):
EDN2 DHRS2 CPA4 CLPTM1L TPM1 PCLAF TMSB4X PLCXD1 TMEM37 HSPA1A EEF1A1 JPT1 STMN1 MAGED1 RRM2 CALM2 TOP2A HMGN3 BEX3 ACKR3 PDLIM1 MAGEF1 SMIM29 DUT MTHFD2
GABARAP TPT1 FAM111A BMP4 BRK1 USP1 GNAS KANK2 SMAD6 SCD ARHGEF40 MUSK FSTL1 RPL5 FEN1 MCM6 ARL6IP1 ERG28 PET117 PCLO UBE2C ALOX5 APOBEC3B TRIR KHDRBS1
PLAC8 CXCL14 CDC6 CIRBP NAP1L1 NREP MELK HINT3 CYB5A LRRN1 LOXL4 F2R SLC38A2 C19orf81 RMI2 CDK2AP1 AKIP1 MAB21L4 ARFGAP3 TUBB AP1M2 CARHSP1 MCM7 PRAME GADD45B
SLBP SOX4 WNT11 CSDC2 CKS1B RBM5 RPL3 SVIP CMPK1 UXT NIPSNAP2 UCP2 KTN1 CDK1 GINS2 UBR7 EID2B ABHD4 MAGED4B EIF3L ARL3 NACA TGFBI VPS39 DCBLD1
VPS72 SUMO2 FBXO5 LRRC37B ZCCHC24 SAC3D1 PTMA MPC2 RPS4X OXCT1 HNRNPD IGFBP5 MN1 KIF20B PSAT1 MSMO1 DNAJC1 HNRNPDL EPDR1 STARD4 TPGS2 CDKN2C LMNB2 SMG1 MXD3
NXN ASRGL1 GSTM4 ARL4D DARS2 JUND TMEM106C BAG2 RPS8 NDUFB1 MGST1 ATG10 NUDT15 RHOBTB3 CREB3L1 FBXO22 RCCD1 CPSF2 PABPC1L C1orf198 BABAM2 SSC4D CCNL2 HADH MAPK1
TRIP12 TYMS ASH2L MAGEA1 GNAL DPY19L1 MORF4L1 GXYLT2 LAMA5 RTKN2 ZXDB MCM3 PGM1 SCHIP1 LMO4 RPL6 HNRNPK ARL4C UNK RPL11 PDXK FOXS1 CBX2 TP73 EEF1D
KPNA2 NPC2 GPRC5A WDR76 WFS1 CLDN4 E2F1 HMGB2 IDH2 RAB11FIP1 TMEM14A KIF3C EVL P4HA2 GLO1 CRTAP IFT52 UQCRH PXMP2 MAPK9 YWHAG SPG21 RNF187 RBP1 PRKRA
PRDX3 CKAP5 HSD17B8 AMIGO2 CEP250 OSBPL9 CNPY4 HNRNPA1 RPS3A GLIS2 C14orf132 FZD2 PGRMC1 KLHL12 NEURL1B YWHAQ SMCO4 RBL1 HRCT1 CRYAB COL16A1 TNS3 VMA22 PBX1 ELAVL1
TCF19 DONSON ATP1B1 CENPM COMMD8 AKR7A2 MCM5 RPS27L ALDH9A1 PRADC1 SIVA1 STRADA OLFML3 CDC45 HDAC2 STAM FAR1 COA5 PLCD1 CLU SERTAD4 GSN SEC22C IFT38 CCNG1
ACSL3 RIMS3 TARDBP CENPU TSPAN6 ZRANB1 DPY30 GNPTAB ARL8A PIGC FTH1 RPL7 DDX17 HEBP1 NFIB ANAPC11 SND1 BEST1 CREB3L4 FKBP3 NFKBIA TCEAL8 ARL2BP CNN3 RBM4
COMMD3-BMI1 GTF3A HBP1 HAPLN1 PCNA TCF12 YPEL3 IMPA2 NDUFS2 EED NDFIP2 PFDN1 PAPOLA TSEN15 DIPK1A BEX4 DNAJB1 PARP1 TGIF1 ZWINT PAGE2 PRIM1 DHX9 SUPT7L LDHB
FADS2 THOC3 CMC4 SAMHD1 FAM20C N4BP1 BBC3 PARP2 IRF2BP2 SRP14 FANCC CDKN1C LANCL1 KHNYN SGCE VPS4B SPACA6 TNRC6B STK39 CA12 CDKN3 ANXA10 SGCB SDC2 RNF115
KRT80 VIM TMEM186 C1QTNF2 DZIP1 DNAJB2 UBLCP1 ARMH3 DAND5 UGP2 MAPK8 AMPH CIAO2A DUSP16 RUSC1 SLC33A2 ZNF487 RPS12 PYURF PMEPA1 HOXD11 NHSL2 MAPK14 ZFAND6 TIMM10B
PTPN4 FUNDC2 FKBP9 YWHAH ARL6IP5 ZNF467 JADE1 RNF138 DNMT1 OBSL1 MTFR2 ANXA8L1 KPNA3 SYCE1L LSM14B LIMS1 SERINC1 BCCIP CBX3 CDKN2D ARL8B WDFY3 ID1 BTN3A2 HNRNPR
TMEM187 RFK UBC GOPC UMAD1 OTULINL PNRC2 KCNK1 ZKSCAN2 BECN1 RAB20 MED4 CHAF1B DCUN1D1 MCM4 MAP1B VGLL4 CTSH SSBP2 EPM2AIP1 NBEAL1 SNX18 DCP2 SHFL ABLIM1
CEP152 GLS2 MOB3B ALDH3A2 DGCR8 SLC35E2B CCDC34 PPP4R1 GLYAT MCM10 ZSCAN2 CFL2 RBM3 TIMMDC1 CYFIP1 E2F2 RAB15 HNRNPA3 FUCA2 ANP32A GSG1 HDLBP CDKN1B SLC9A3 HDAC5
TP53INP2 LAPTM4B GINS3 CALM1 EDIL3 TAF7 MROH1 ZFYVE26 UBAP2 SRSF9 DDB2 ST6GALNAC5 AKT3 CENPW DUSP28 SFMBT1 RAB27A COL5A1 SHOC1 ZNF691 PRKDC NXPE3 BRD7 ATP5PF NME3
ADGRG1 SALL2 PPP1R14C ATP5IF1 FANCG SERF1A TMEM14B RPS6 PGRMC2 CFAP58 LACTB DHX40 EPB41L3 SLC30A9 FOXN3 ACYP1 ERBIN PURB HINT1 NTAN1 SH3D19 PRR36 MINDY4 BCL9 POGZ
ACTR2 NAGA MTPN KRT10 RPS7 SPTLC1 ERH SRSF3 AOPEP KDELR3 NKTR PSMD10 CYB5D2 RNF144A NDUFB3 ITGAE PRIMPOL MGST3 HSD17B4 TMSB15C CABLES2 SCPEP1 ATP5PB CXXC5 TRRAP
PAQR4 ENAH SLC31A1 SPSB3 HDAC11 COMMD3 SCCPDH TMEM200C TFRC APEX2 CEBPG RAB10 MIEF2 CREB1 NCKAP1 RAP1A TMEM123 CREBL2 MAGED2 NMRK1 TBC1D20 HOXC6 SLC25A23 CHCHD2 HACD3
UBL3 DDX23 MMP24 ALS2 DHRS7 TAF11 WIPI2 TIAM2 DHRS13 THEM6 CFDP1 GXYLT1 HDHD2 LMCD1 C12orf57 AXIN2 PRKCQ ASIC1 ABI2 LRRN2 RASSF4 TUBB2B VSIG10L RRAGD PHLDB2
HDAC1 VAMP7 CFH TMPRSS5 TIA1 TFG CDK5RAP2 PLK2 ADI1 INPP5J CUL4B SPARC RAI1 PRKRIP1 SFT2D3 TMEM98 RPS27A PWWP2A OSBPL10 ARL5B GTPBP3 MRFAP1 PIP4P1 LAMTOR4 PABPC1
MKKS SLC25A1 ARPIN-AP3S2 SNAP29 GOLGA4 ERC2 ZNF404 NDUFB2 RPL10A KCNH2 DTX3 AHNAK2 FOXO6 MRPS16 PITPNB LPCAT3 GAS6 TMEM79 CCNG2 TMEM223 CENPS-CORT STAT2 FOLR2 TELO2 TNNI3
RABIF DCTN2 TEDC2 CACNB3 RAB11FIP4 C5orf22 IRS1 IRGQ FKBP1B DUSP11 PINK1 RNF103-CHMP3 TRIM6-TRIM34 TUBA1C RALGAPA2 OSTC WTAP DPYSL3 EIF4EBP2 ARPC5 TPK1 ARMC10 FBXL15 NCK2 POLE4
MOV10 TMEM80 GPX8 CAMK1D HAUS5 DSN1 CHML PTGES3 ZMYM3 PARD6G GHITM RNF20 RPA3 SPECC1L TSEN34 BNIP3L KREMEN2 VPS25 RCAN2 SIN3A GPC2 PDHX PAPSS1 CYTH1 NNMT
TAF9 APLP2 CDCA3 CANX AMZ2 CD70 COX6C RTN4R GTF2IRD1 TMED10 NUP133 FIS1 AJUBA KLHL5 ZWILCH CDC23 EZH2 SMIM19 SMPD4 GALNT15 RBPJ ICMT SUMO1

Link: https://pubchem.ncbi.nlm.nih.gov/compound/42641862
